Gene list: PPP5C
Species: Homo sapiens
Database: Harmonizome dataset CM4AI KOLF21J CRISPRi Gene Perturbation Atlas
Description: protein phosphatase 5, catalytic subunit. This gene encodes a serine/threonine phosphatase which is a member of the protein phosphatase catalytic subunit family. Proteins in this family participate in pathways regulated by reversible phosphorylation at serine and threonine residues; many of these pathways are involved in the regulation of cell growth and differentiation. The product of this gene has been shown to participate in signaling pathways in response to hormones or cellular stress, and elevated levels of this protein may be associated with breast cancer development. Alternative splicing results in multiple transcript variants. [provided by RefSeq, Feb 2011] (NCBI Entrez Gene Database, 5536)
Set type: gene perturbation
Association: gene-gene perturbation associations by differential expression of gene A following perturbation of gene B
Measurement: gene expression by RNA-seq

Increased expression (210):
LURAP1L, UCP3, NPSR1, LILRB3, SLC30A2, MUSK, ASPA, DIRAS2, SHCBP1L, NME8, CABS1, OSR2, MAP3K7CL, ROBO4, CAMP, DGAT2L6, GPR151, PGBDF, TCHH, IL5RA, ADAD2, REN, CLEC14A, CPLX4, HIC1,
SNAI2, SPDEF, NRSN1, RHOJ, PRG2, PTGS2, TAS2R13, LARP4, TRIM74, BIRC3, ADAMTSL5, ACTL7A, OCSTAMP, PLK5, CCDC38, OR2AG1, DCST1, LOC124900192, PNLIPRP3, VN1R2, CEACAM8, MUSTN1, SAG, FOXC2, HTR3C,
SLC22A8, ST6GALNAC1, ROPN1L, GBP6, LY6S, SLC67A1, LRRC8C-DT, H4C14, LHFPL7, H2AC1, DEFB131B, SMIM41, DLK2, PNPLA1, C3orf80, MAG, IRF5, ACOT1, PRKAG3, ERAS, NTRK2, TSSK4, OLAH, FCGR2A, OR51B5,
OR10AG1, PABPC1L2B, SAMD11, PP2D1, S100G, KCNT1, APOBEC1, GDF10, CD274, PKHD1L1, HK3, OR9Q1, HSPB2, CTXN2, LY96, PTGDS, PAGE2B, SLC7A4, VAV1, ADGRF5, DLX1, LYZ, PRAP1, ZP2, TBX2,
KLK15, CYSLTR1, OPRK1, CYP2A6, OXGR1, KLF1, KCNK2, MYF6, GFI1B, GOLGA6A, FAM209A, PCDHGB4, CRHR1, LYL1, PTCRA, OTOP2, CDCP2, SMPD1, IL17F, SLC17A6, GOLGA8K, RIIAD1, SEZ6L, POPDC2, NLRP8,
CFB, SPINT4, POU5F1B, ITGAD, KCNA2, IL37, SLC6A20, CGA, HOXA7, DAW1, PSMA8, TMPRSS13, TEX38, RGS4, LDLRAD2, TGM3, C1orf105, KLHDC1, LRRN4, CD226, APOA1, BAIAP2, ZNF324, RPL3L, MANF,
TAS2R46, SGK1, ZNF140, CDK5R1, EBF4, PRSS51, KLF16, TTI2, SUMO4, CELF1, ZNF253, TGM1, TINCR, H2AC12, SEC23IP, CRAMP1, ARHGAP17, LRRC4C, KAT7, MOCOS, MRPL45, FXYD2, ZNF3, PTCD1, GALT,
NMI, WWOX, JOSD1, PLCXD1, TOP1, TFRC, IPO7, SLC25A29, CPED1, SAXO5, ARSL, JAZF1, KCNS1, LIMD1, STX5, SLC22A2, RIC8B, NET1, SCAPER, MUL1, KIAA0753, SUSD1, RIOX1, ZNF354A, NRDE2,
ZNF75A, MAN2B1, PXDN, RPF2, GID8, MTRF1L, AUTS2, MIF4GD, CDK8, KIAA1143

Decreased expression (121):
TMEM79 NACA2 FNDC9 SERPINE3 PKP1 SYNM NCMAP SV2C PIH1D2 EGFL6 SLC7A9 UNC13C ALDH1L1 CRYGN SPHK1 OVCH2 C1orf146 NFE2 GREM2 TAL2 SLITRK3 GFAP KCNJ4 MAGED4 ENTPD2
GJA4 PRB3 ARR3 SLCO2B1 MISP3 CITED1 CLIP4 HCN4 HTRA3 CDK20 CCDC78 KLHL35 BCL2A1 PCDHGA1 NBPF20 ANKFN1 CCDC194 CELF5 LPAR3 MRPS23 FKBPL GLRA1 SFRP1 LHFPL2 SV2A
TSSK3 SLC25A43 TBPL1 RENBP METTL18 REV3L ITGAV ZNF432 KCNG2 BEST2 TFF3 MYL5 ZNF862 CCDC183 CLUL1 TMEM61 METTL27 LYRM1 FANCM RGPD1 NTSR1 ZIK1 TCEANC RPS21 ATRN
PCDH17 ARF1 GABRB1 RSPH9 HYAL1 ATP23 PURA NEDD8 TGFB1I1 PCDH11X SPC24 ZNF423 FZD3 TMEM141 CDH20 CLCN7 ROCK1 RNASEH2B TXN2 WIF1 ESRRA TOMM70 TMEM243 B4GALT2 NRL
HINFP PPP1R1A SCAND1 SERTAD3 GPR183 ZNF577 CANT1 SPRY2 C2CD2 C15orf61 EFNA5 SLC25A53 TMEM14A FAM53B BTD CCDC33 PSD RAB42 RPS6 WWTR1 HINT2
